Organism: Homo sapiens
Source: Enrichr library LINCS L1000 Chem Pert
Set type: genes differentially expressed after treatment with a drug or compound
Resource: https://clue.io/

Up-regulated or higher (141):
- UBAP2L (ubiquitin associated protein 2 like)
- XBP1 (X-box binding protein 1)
- EPS8L2 (EPS8 signaling adaptor L2)
- CIAPIN1 (cytokine induced apoptosis inhibitor 1)
- BLTP1 (bridge-like lipid transfer protein family member 1)
- CASQ1 (calsequestrin 1)
- GART (phosphoribosylglycinamide formyltransferase, phosphoribosylglycinamide synthetase, phosphoribosylaminoimidazole synthetase)
- RREB1 (ras responsive element binding protein 1)
- TGM2 (transglutaminase 2)
- NQO2 (N-ribosyldihydronicotinamide:quinone dehydrogenase 2)
- DNASE1L2 (deoxyribonuclease 1 like 2)
- DYNC1LI2 (dynein cytoplasmic 1 light intermediate chain 2)
- TIMM44 (translocase of inner mitochondrial membrane 44)
- ATP2B3 (ATPase plasma membrane Ca2+ transporting 3)
- ADAMTS7 (ADAM metallopeptidase with thrombospondin type 1 motif 7)
- CGA (glycoprotein hormones, alpha polypeptide)
- PITPNM1 (phosphatidylinositol transfer protein membrane associated 1)
- RETSAT (retinol saturase)
- NR0B2 (nuclear receptor subfamily 0 group B member 2)
- GTF2H2B (general transcription factor IIH subunit 2B (pseudogene))
- CALHM2 (calcium homeostasis modulator family member 2)
- PLCB3 (phospholipase C beta 3)
- NR3C1 (nuclear receptor subfamily 3 group C member 1)
- AGRN (agrin)
- ITGB3 (integrin subunit beta 3)
- CNOT3 (CCR4-NOT transcription complex subunit 3)
- ESR1 (estrogen receptor 1)
- L1CAM (L1 cell adhesion molecule)
- ITM2B (integral membrane protein 2B)
- BCLAF1 (BCL2 associated transcription factor 1)
- KDM4A (lysine demethylase 4A)
- NRSN2 (neurensin 2)
- NPAS1 (neuronal PAS domain protein 1)
- IL16 (interleukin 16)
- ARHGAP35 (Rho GTPase activating protein 35)
- NEU2 (neuraminidase 2)
- DCAF11 (DDB1 and CUL4 associated factor 11)
- CARMIL1 (capping protein regulator and myosin 1 linker 1)
- PHC1 (polyhomeotic homolog 1)
- NR3C2 (nuclear receptor subfamily 3 group C member 2)
- CYP1A2 (cytochrome P450 family 1 subfamily A member 2)
- PMP22 (peripheral myelin protein 22)
- NRTN (neurturin)
- HYMAI (hydatidiform mole associated and imprinted)
- CEP72 (centrosomal protein 72)
- DPT (dermatopontin)
- CLOCK (clock circadian regulator)
- GTF2E2 (general transcription factor IIE subunit 2)
- KAT8 (lysine acetyltransferase 8)
- LOXL2 (lysyl oxidase like 2)
- PRCP (prolylcarboxypeptidase)
- CACNA1I (calcium voltage-gated channel subunit alpha1 I)
- NPBWR2 (neuropeptides B and W receptor 2)
- ABCD3 (ATP binding cassette subfamily D member 3)
- KRT5 (keratin 5)
- PRDM5 (PR/SET domain 5)
- CCDC59 (coiled-coil domain containing 59)
- LAMB4 (laminin subunit beta 4)
- TCF12 (transcription factor 12)
- RARB (retinoic acid receptor beta)
- EID1 (EP300 interacting inhibitor of differentiation 1)
- MAPK14 (mitogen-activated protein kinase 14)
- C6orf62 (chromosome 6 open reading frame 62)
- LAP3 (leucine aminopeptidase 3)
- CDKN2A (cyclin dependent kinase inhibitor 2A)
- MFNG (MFNG O-fucosylpeptide 3-beta-N-acetylglucosaminyltransferase)
- NABP1 (nucleic acid binding protein 1)
- KIF22 (kinesin family member 22)
- ITGA8 (integrin subunit alpha 8)
- NPHP4 (nephrocystin 4)
- CBLL1 (Cbl proto-oncogene like 1)
- TG (thyroglobulin)
- NR0B1 (nuclear receptor subfamily 0 group B member 1)
- CAPN10 (calpain 10)
- CD44 (CD44 molecule (IN blood group))
- PRPF18 (pre-mRNA processing factor 18)
- BRWD1 (bromodomain and WD repeat domain containing 1)
- IL27RA (interleukin 27 receptor subunit alpha)
- NPR2 (natriuretic peptide receptor 2)
- ARID5B (AT-rich interaction domain 5B)
- PPIA (peptidylprolyl isomerase A)
- PPFIBP2 (PPFIB scaffold protein 2)
- MPP3 (MAGUK p55 scaffold protein 3)
- TM4SF1 (transmembrane 4 L six family member 1)
- NRP1 (neuropilin 1)
- IFI44L (interferon induced protein 44 like)
- TMT1A (thiol methyltransferase 1A)
- UBQLN2 (ubiquilin 2)
- EN1 (engrailed homeobox 1)
- PTPRF (protein tyrosine phosphatase receptor type F)
- UBE2C (ubiquitin conjugating enzyme E2 C)
- AFF1 (ALF transcription elongation factor 1)
- WASHC3 (WASH complex subunit 3)
- DHX9 (DExH-box helicase 9)
- NOX1 (NADPH oxidase 1)
- PNLIPRP2 (pancreatic lipase related protein 2 (gene/pseudogene))
- SMYD3 (SET and MYND domain containing 3)
- AHCYL2 (adenosylhomocysteinase like 2)
- MTMR8 (myotubularin related protein 8)
- PMPCA (peptidase, mitochondrial processing subunit alpha)
- SHTN1 (shootin 1)
- MRPL24 (mitochondrial ribosomal protein L24)
- KCNJ12 (potassium inwardly rectifying channel subfamily J member 12)
- PTMA (prothymosin alpha)
- AP2S1 (adaptor related protein complex 2 subunit sigma 1)
- SLC26A1 (solute carrier family 26 member 1)
- RRAGA (Ras related GTP binding A)
- ARHGAP33 (Rho GTPase activating protein 33)
- GLO1 (glyoxalase I)
- EPS8 (EGFR pathway substrate 8, signaling adaptor)
- ANGPT2 (angiopoietin 2)
- NR4A3 (nuclear receptor subfamily 4 group A member 3)
- ATXN2L (ataxin 2 like)
- NPR3 (natriuretic peptide receptor 3)
- KAZN (kazrin, periplakin interacting protein)
- BCL6 (BCL6 transcription repressor)
- C11orf71 (chromosome 11 open reading frame 71)
- KRT84 (keratin 84)
- MLN (motilin)
- SEC63 (SEC63 protein translocation regulator)
- SMNDC1 (survival motor neuron domain containing 1)
- TCP10L3 (t-complex 10 like 3 (pseudogene))
- PHKB (phosphorylase kinase regulatory subunit beta)
- ATOSB (atos homolog B)
- HUNK (hormonally up-regulated Neu-associated kinase)
- UTP14A (UTP14A small subunit processome component)
- ELOC (elongin C)
- CALU (calumenin)
- CHD8 (chromodomain helicase DNA binding protein 8)
- ATP5MJ (ATP synthase membrane subunit j)
- TMEM97 (transmembrane protein 97)
- NPY6RP (neuropeptide Y receptor Y6, pseudogene)
- IPPK (inositol-pentakisphosphate 2-kinase)
- WSB1 (WD repeat and SOCS box containing 1)
- CDKN2D (cyclin dependent kinase inhibitor 2D)
- ST3GAL6 (ST3 beta-galactoside alpha-2,3-sialyltransferase 6)
- OPRM1 (opioid receptor mu 1)
- NR2F6 (nuclear receptor subfamily 2 group F member 6)
- CNOT8 (CCR4-NOT transcription complex subunit 8)
- NRF1 (nuclear respiratory factor 1)
- MAGOHB (mago homolog B, exon junction complex subunit)

Down-regulated or lower (123):
AASS ACTB ACVR2B ACVRL1 ADAMTSL3 AGK AGRP ALDOB AMACR AMDHD2 AMPD3 ANGPTL2 ANKRD10 APOB APPBP2 ASB1 ATG12 ATP2C1 BABAM2 BCAT2 BHLHE40 BMAL2 BTG3 CACNB1 CACNB3
CACYBP CASKIN2 CASP3 CBFB CBR3 CCDC33 CCND3 CCNL1 CCNT2 CCT8 CDC42BPA CENPE CENPF CHM COL8A1 COL9A2 COPS7A CREB1 CREB3L2 CRHR1 CRISP3 CRK CRYZ CSNK1A1 CST5
CYP27B1 DCLK2 DDX19A DEPDC5 DHRS2 DHTKD1 DIAPH3 DKK3 DMAC2L DNAJA3 DNM1 DOC2B DOP1A DUSP1 EDNRB EED EEF1E1 EGFR EML3 ERAP1 FBXW4P1 FDFT1 FGF6 FKBP4 FLOT1
FOXA2 G3BP1 GDNF GJB1 HAS1 HDGFL3 HEG1 HFE HROB HS3ST1 HSD17B11 INPP1 IPO13 ISOC1 JADE2 KHDC4 KIF14 LIPA LPGAT1 LYRM9 MELK MYRF NMT1 NNT NUP93
NUSAP1 PLSCR3 PPP1R17 PRDX6 PSPH PTK2B PUM2 PVRIG QTMAN RAC2 RHOV RPL39L RUVBL1 SESN1 SGCB SKIC2 SLC52A1 STAT5B TFDP1 TMCO1 TSPOAP1 TSR3 WASHC5

Set: CPC012 A375 6H-t542500-10.0
